Increased drug resistance in A-549, Cisplatin 30 µM
Homo sapiens, BioGRID ORCS

KO of the hit gene results in increased resistance to cisplatin

Cells: A-549 (Lung Cancer Cell Line)
Setup: Drug Exposure, 10 Days, Cisplatin 30 µM
Phenotype: response to chemicals
Library: GECKO (CRISPRn, knockout, Cas9)
Format: Pool, positive selection
Genes scored: 212
Analysis: RIGER
Study: Tian M (2023), PMID 36584827

Hits (212):
NF2, PDCD10, TRIM5, PRRT2, WDFY4, LRTM1, HDAC9, C1orf146, NFASC, BANK1, ADCY5, ERCC1, GRIK2, ARL13B, TMC5, UEVLD, OPRM1, IL22RA1, EFHC2, PAM, SLC66A1LP, RBPMS2, CCT6A, ID1, PTBP2,
CACNA1G, AGAP1, TTC29, PTPRO, EHMT1, CACNA1C, ELF1, AGO1, SPI1, TIE1, PRKCQ, ATP1B4, AP2A1, BBS1, ENTPD1, FAM89B, TBX1, C6orf89, YPEL4, RHPN1, C1orf115, CHD2, TXNRD3, MPPED2, CTLA4,
DENND4A, HTR4, EVI5L, LAMB2, MAGEC1, AFF3, CAV1, CCM2, CCHCR1, LRP8, NPTN, FPGT-TNNI3K, FLNA, CDK16, OSBPL3, MYO1C, IGHMBP2, GDAP1, NTNG2, FIG4, BLOC1S5, PRRT4, CAP1, EMD, TEKT1,
CABP1, TSPAN16, EGF, SPATA22, EML1, NFE2L2, RBM26, KDM2B, KRIT1, PRLR, C1QTNF7, SEMA6D, ADAMTS4, GLRA3, PPM1A, CCBE1, SCNN1A, DEFB136, YPEL3, TSPAN17, MYH11, TAOK3, NFE2, PSCA, CYP11B1,
FXR1, OR52N1, FTSJ1, TRPC6, WBP1L, MARCHF11, CSNK2B, TNFSF13B, AMMECR1L, CAPG, DNAI7, DCX, UBE2K, CA1, EIF2B3, ELOF1, CD244, ACTN1, ABHD17B, PLD6, MAP4K2, PSAT1, TTPA, TMEM158, CST5,
QDPR, NFKBIL1, ANGPTL4, KIAA0586, IL18BP, PDHB, ADH6, KCNQ3, CD38, AK2, RHBDF2, MASTL, DDX3Y, BTN3A1, FAM124A, PRPSAP2, HDAC7, SVIP, DSCAML1, PHF1, LINC02910, CAMKK2, ACBD5, MFSD11, PPM1E,
GREM1, ANKRD55, SLC5A8, LGR4, TMEM141, MFSD6, GOLGA3, CCDC126, NOD2, SIAE, CYB5R3, RP1L1, SH3TC2, NFKB2, GAB1, ZMAT4, ENOX2, FAN1, LEPR, RHCE, PHLDB2, XPA, CYP7A1, CST6, RYR3,
SPATS1, ADCY8, ZFHX2, H2BW1, PPP3CC, MBOAT1, EHD3, DLL3, WDR83OS, TMED3, NSMCE2, WT1, DNHD1, GOLGA7, CHRM4, SFMBT2, FAM120C, ISOC2, ZNF200, C11orf87, ABRAXAS2, HSD17B6, INKA2, MON1A, TTC19,
GLRA1, SRRT, NEK2, KCNE5, OR2C1, GPR146, C8orf48, NAA80, CPAMD8, IGF2BP2, RALGAPA1, ATP13A2
